# Neratinib (maleate)_LS 180

Organism: Homo sapiens
Source: Harmonizome dataset Tahoe Therapeutics Tahoe 100M Perturbation Atlas
Set type: drug perturbation
Association: gene-drug perturbation associations by differential expression of gene following drug perturbation
Measurement: gene expression by RNA-seq

Neratinib (maleate) perturbation in LS 180 cell line (Tahoe Therapeutics)

Increased expression (100):
- CEMIP (cell migration inducing hyaluronidase 1)
- SCD (stearoyl-CoA desaturase)
- EEF2 (eukaryotic translation elongation factor 2)
- FAT1 (FAT atypical cadherin 1)
- PABPC1 (poly(A) binding protein cytoplasmic 1)
- PCBP2 (poly(rC) binding protein 2)
- HSP90AB1 (heat shock protein 90 alpha family class B member 1)
- DSPP (dentin sialophosphoprotein)
- LDHA (lactate dehydrogenase A)
- ONECUT3 (one cut homeobox 3)
- CADPS (calcium dependent secretion activator)
- VEGFA (vascular endothelial growth factor A)
- TXNIP (thioredoxin interacting protein)
- RNF43 (ring finger protein 43)
- PKM (pyruvate kinase M1/2)
- AHNAK (AHNAK nucleoprotein)
- MUC6 (mucin 6, oligomeric mucus/gel-forming (gene/pseudogene))
- SPTBN1 (spectrin beta, non-erythrocytic 1)
- EZR (ezrin)
- SLC12A2 (solute carrier family 12 member 2)
- SLC7A11 (solute carrier family 7 member 11)
- ABHD2 (abhydrolase domain containing 2, acylglycerol lipase)
- CD46 (CD46 molecule)
- PHLDA1 (pleckstrin homology like domain family A member 1)
- RPL3 (ribosomal protein L3)
- FOXP1 (forkhead box P1)
- LRBA (LPS responsive beige-like anchor protein)
- P4HA1 (prolyl 4-hydroxylase subunit alpha 1)
- MACF1 (microtubule actin crosslinking factor 1)
- MYH9 (myosin heavy chain 9)
- ENO1 (enolase 1)
- ITGA6 (integrin subunit alpha 6)
- RNF145 (ring finger protein 145)
- PRELID2 (PRELI domain containing 2)
- PTEN (phosphatase and tensin homolog)
- TBC1D5 (TBC1 domain family member 5)
- MED13L (mediator complex subunit 13L)
- SOX9 (SRY-box transcription factor 9)
- SLC2A1 (solute carrier family 2 member 1)
- TPM3 (tropomyosin 3)
- NDRG1 (N-myc downstream regulated 1)
- PGK1 (phosphoglycerate kinase 1)
- GPHN (gephyrin)
- HNRNPA1 (heterogeneous nuclear ribonucleoprotein A1)
- PIGR (polymeric immunoglobulin receptor)
- RPS18 (ribosomal protein S18)
- PTBP3 (polypyrimidine tract binding protein 3)
- EREG (epiregulin)
- BIRC6 (baculoviral IAP repeat containing 6)
- NCOR1 (nuclear receptor corepressor 1)
- INSIG1 (insulin induced gene 1)
- TNS4 (tensin 4)
- RBCK1 (RANBP2-type and C3HC4-type zinc finger containing 1)
- FAM13A (family with sequence similarity 13 member A)
- NR4A1 (nuclear receptor subfamily 4 group A member 1)
- TRIM2 (tripartite motif containing 2)
- MTHFD2 (methylenetetrahydrofolate dehydrogenase (NADP+ dependent) 2, methenyltetrahydrofolate cyclohydrolase)
- APP (amyloid beta precursor protein)
- GPRC5A (G protein-coupled receptor class C group 5 member A)
- CDH17 (cadherin 17)
- CDC42BPA (CDC42 binding protein kinase alpha)
- SETD5 (SET domain containing 5)
- ZFAND3 (zinc finger AN1-type containing 3)
- YWHAZ (tyrosine 3-monooxygenase/tryptophan 5-monooxygenase activation protein zeta)
- NPM1 (nucleophosmin 1)
- GPCPD1 (glycerophosphocholine phosphodiesterase 1)
- FTH1 (ferritin heavy chain 1)
- HSD17B12 (hydroxysteroid 17-beta dehydrogenase 12)
- SLCO1B3 (solute carrier organic anion transporter family member 1B3)
- ANKRD11 (ankyrin repeat domain 11)
- ITPRID2 (ITPR interacting domain containing 2)
- CYP51A1 (cytochrome P450 family 51 subfamily A member 1)
- KDM7A (lysine demethylase 7A)
- PLS1 (plastin 1)
- KLF3 (KLF transcription factor 3)
- CDK19 (cyclin dependent kinase 19)
- S100A14 (S100 calcium binding protein A14)
- PLEC (plectin)
- LOC112694756 (uncharaterized LOC112694756)
- FAM120A (family with sequence similarity 120 member A)
- DNM2 (dynamin 2)
- VMP1 (vacuole membrane protein 1)
- N4BP2L2 (NEDD4 binding protein 2 like 2)
- PSAT1 (phosphoserine aminotransferase 1)
- CSDE1 (cold shock domain containing E1)
- RBPJ (recombination signal binding protein for immunoglobulin kappa J region)
- CANX (calnexin)
- MBD5 (methyl-CpG binding domain protein 5)
- DSCAM (DS cell adhesion molecule)
- ARL15 (ARF like GTPase 15)
- DENND4C (DENN domain containing 4C)
- EIF1 (eukaryotic translation initiation factor 1)
- PPP2R2A (protein phosphatase 2 regulatory subunit Balpha)
- EEF1A1 (eukaryotic translation elongation factor 1 alpha 1)
- KTN1 (kinectin 1)
- EIF4G2 (eukaryotic translation initiation factor 4 gamma 2)
- APLP2 (amyloid beta precursor like protein 2)
- ANK3 (ankyrin 3)
- GARS1 (glycyl-tRNA synthetase 1)
- CCNY (cyclin Y)

Decreased expression (100):
- PTMA (prothymosin alpha)
- TPT1 (tumor protein, translationally-controlled 1)
- NPSR1 (neuropeptide S receptor 1)
- CD55 (CD55 molecule (Cromer blood group))
- HSP90B1 (heat shock protein 90 beta family member 1)
- ATP1B1 (ATPase Na+/K+ transporting subunit beta 1)
- TMSB10 (thymosin beta 10)
- GMDS (GDP-mannose 4,6-dehydratase)
- HSP90AA1 (heat shock protein 90 alpha family class A member 1)
- RPL35A (ribosomal protein L35a)
- ACTG1 (actin gamma 1)
- ALCAM (activated leukocyte cell adhesion molecule)
- RPS24 (ribosomal protein S24)
- PITPNC1 (phosphatidylinositol transfer protein cytoplasmic 1)
- HMGB1 (high mobility group box 1)
- IER3 (immediate early response 3)
- RPL9 (ribosomal protein L9)
- RPLP1 (ribosomal protein lateral stalk subunit P1)
- RPS8 (ribosomal protein S8)
- RPS6 (ribosomal protein S6)
- RPL34 (ribosomal protein L34)
- SLC35F3 (solute carrier family 35 member F3)
- EXT1 (exostosin glycosyltransferase 1)
- F3 (coagulation factor III, tissue factor)
- TFF1 (trefoil factor 1)
- S100A6 (S100 calcium binding protein A6)
- LAMA4 (laminin subunit alpha 4)
- MUC5AC (mucin 5AC, oligomeric mucus/gel-forming)
- GBE1 (1,4-alpha-glucan branching enzyme 1)
- RPLP2 (ribosomal protein lateral stalk subunit P2)
- LSAMP (limbic system associated membrane protein)
- EGFR (epidermal growth factor receptor)
- GRIN2B (glutamate ionotropic receptor NMDA type subunit 2B)
- SOX4 (SRY-box transcription factor 4)
- HNRNPA2B1 (heterogeneous nuclear ribonucleoprotein A2/B1)
- KLK10 (kallikrein related peptidase 10)
- ZC3HAV1 (zinc finger CCCH-type containing, antiviral 1)
- SERPINE2 (serpin family E member 2)
- RNF217 (ring finger protein 217)
- VCL (vinculin)
- RPS21 (ribosomal protein S21)
- GREB1L (GREB1 like retinoic acid receptor coactivator)
- PSD3 (pleckstrin and Sec7 domain containing 3)
- RPS27A (ribosomal protein S27a)
- RPL38 (ribosomal protein L38)
- AGR2 (anterior gradient 2, protein disulphide isomerase family member)
- DDX5 (DEAD-box helicase 5)
- RIGI (RNA sensor RIG-I)
- BTG1 (BTG anti-proliferation factor 1)
- MT2A (metallothionein 2A)
- DCBLD2 (discoidin, CUB and LCCL domain containing 2)
- TUBA1B (tubulin alpha 1b)
- ST3GAL1 (ST3 beta-galactoside alpha-2,3-sialyltransferase 1)
- DEK (DEK proto-oncogene)
- HNRNPAB (heterogeneous nuclear ribonucleoprotein A/B)
- MARCHF3 (membrane associated ring-CH-type finger 3)
- PTPRK (protein tyrosine phosphatase receptor type K)
- TTC3 (tetratricopeptide repeat domain 3)
- ZSWIM6 (zinc finger SWIM-type containing 6)
- AHI1 (Abelson helper integration site 1)
- PDE4D (phosphodiesterase 4D)
- TFF3 (trefoil factor 3)
- EIF5B (eukaryotic translation initiation factor 5B)
- KPNB1 (karyopherin subunit beta 1)
- RPL7A (ribosomal protein L7a)
- RRBP1 (ribosome binding protein 1)
- FERMT1 (FERM domain containing kindlin 1)
- FBXO11 (F-box protein 11)
- LGALS3 (galectin 3)
- SLCO3A1 (solute carrier organic anion transporter family member 3A1)
- KLF5 (KLF transcription factor 5)
- CEACAM6 (CEA cell adhesion molecule 6)
- EHBP1 (EH domain binding protein 1)
- PA2G4 (proliferation-associated 2G4)
- SMC4 (structural maintenance of chromosomes 4)
- PSMA7 (proteasome 20S subunit alpha 7)
- H3-3B (H3.3 histone B)
- RPL30 (ribosomal protein L30)
- RPS10 (ribosomal protein S10)
- USP53 (ubiquitin specific peptidase 53)
- HDAC2 (histone deacetylase 2)
- S100A10 (S100 calcium binding protein A10)
- MAML2 (mastermind like transcriptional coactivator 2)
- MYL12B (myosin light chain 12B)
- BZW1 (basic leucine zipper and W2 domains 1)
- CADPS2 (calcium dependent secretion activator 2)
- SERPINB1 (serpin family B member 1)
- RPS16 (ribosomal protein S16)
- BMAL2 (basic helix-loop-helix ARNT like 2)
- POMP (proteasome maturation protein)
- NPR2 (natriuretic peptide receptor 2)
- RPS29 (ribosomal protein S29)
- RPL31 (ribosomal protein L31)
- FOSL1 (FOS like 1, AP-1 transcription factor subunit)
- RPL23 (ribosomal protein L23)
- SLC2A13 (solute carrier family 2 member 13)
- CALU (calumenin)
- PRKDC (protein kinase, DNA-activated, catalytic subunit)
- RPL36A (ribosomal protein L36a)
- ZNF33A (zinc finger protein 33A)
